Organism: Homo sapiens
Source: Harmonizome dataset LINCS L1000 CMAP CRISPR Knockout Consensus Signatures
Set type: gene perturbation
Association: gene-gene associations by differential expression of gene A following perturbation of gene B
Measurement: gene expression by L1000 assay

Increased expression (249):
CHI3L1, ZDHHC6, STEAP1, LTF, RPS4Y1, SIRT3, ALOX5, ASNS, LGR5, PUF60, NPY, H1-0, CETN2, LCN2, WFDC2, ZBTB18, INSIG1, LTA4H, GSAP, LRIG1, PSIP1, ELOVL6, PCP4, SORD, DBF4,
PRUNE2, OLFM4, SERPINA1, DCXR, LRBA, ARPP19, PLBD1, TMEM38B, CHKB, ACP3, HMGB1, IFITM3, GRIA2, NIPSNAP2, NQO1, PAK1, MLF1, EIF1AY, TRMT5, ABCC4, CFB, CFI, SLC4A4, POLE2, IMPA2,
CCNB2, PHYH, NEK2, TPSAB1, IDH2, NBL1, FCER1A, HMGB2, AARS1, SMCO4, H1-10, BIRC5, TM7SF2, PLGRKT, IQGAP2, CRIP2, GPX1, PSPH, NMU, AURKA, IGFBP2, RPA3, COL1A2, EIF2AK2, ZDHHC4,
CD320, CYP1B1, NHS, PRKCB, LBR, ARID4A, EFHC2, CSRP3, LEPR, PENK, TMEM231, RAB13, PSRC1, TBC1D31, MSMO1, NR2F1, LTBP2, NSL1, HADHA, MYO5C, ALDH2, DACH1, HP, DHCR24, MDK,
TMEM106C, SLC37A4, NFE2L2, THYN1, CAPG, KIF20A, WNT5A, CPVL, PRUNE1, SELENBP1, MPP1, CD69, FOXM1, CHEK2, PGD, CDH2, RPS6KC1, FBXO3, CCNA2, PTP4A2, RNF41, CDC45, IFITM2, HMGN5, GATM,
ECI2, BNIP3, ARL3, TMEM187, TMSB15A, RERE, ODC1, HMGN2, SSBP2, ALDH3A1, ATP6V0E2, CD9, ACTL6A, HLA-DPA1, LSM2, ID4, RGS1, FLOT1, ANPEP, MICU2, APPL1, F8, DLGAP5, CRLF1, EPHX1,
ALG6, CXCR4, KIF4A, RNF130, FADS1, LACTB2, PHGDH, GPD1L, SRSF3, APOBEC3G, CNOT8, DPYD, PDLIM4, PRKD1, PRIM1, NKX3-1, PIR, SPC25, PDLIM3, PPP3CB, KIF15, CADPS2, SPON1, UBL3, LUM,
EFNB2, TUBA1A, ACSL5, TECR, EIF4E, RNASEH2A, CSGALNACT1, ZSCAN16, NSDHL, PLEKHB1, RAPSN, PSAT1, ENO2, SDHAF3, FAM171A1, TRAPPC3, GSTA4, MARS1, SETMAR, NPC2, TMOD1, HAS2, NUDT1, CD2, NDP,
CYFIP1, SRGN, LDLRAD4, HAUS4, OIP5, NDUFA9, HNRNPH2, ATXN7L3B, PCCA, APOC1, MAP3K5, HMGCR, AMD1, TMEM106B, AKR1B1, CDC42EP4, C1R, DSCC1, DCK, CDC25C, GANAB, DUT, PCK2, REG3A, GCA,
SORBS1, PTGES3, NUDT6, MFF, MNDA, ABHD10, CYP2E1, SLC27A5, RAD51AP1, ANG, NME5, NSMCE4A, ESD, PPA2, SUOX, PKIA, RACGAP1, ARHGEF12, SYBU, RUBCNL, SQLE, MAP2K6, PNKP, SCNN1A

Decreased expression (248):
IFI27, ISG15, FABP4, MGLL, IFI6, RND3, SYNGR3, SCGB2A2, RFTN1, APOD, HSPA1A, F2RL1, MARCKS, S100A7, SNX11, ADM, DKK1, PIP, IER5, CDKN1A, TENT5A, HSPB8, IFIT1, MX1, GADD45A,
CRK, SAMD4A, XIC, KRT23, SCD5, SPINK2, MAP7, WSB1, SNAI2, MAGEA3, AMIGO2, MIR22HG, SWAP70, PELI1, IFIT3, SCGB2A1, SCGB1D2, HMOX1, AMOTL2, IGF2BP3, CASP10, MX2, NFKBIA, KLF4, TGFBR3,
HSD17B2, IFI44L, RBMS1, KRT14, FHL2, TSC22D2, RAB11FIP1, IRAG2, L1CAM, HSPA6, MITF, GUSBP3, DDX21, THBS1, HSP90AA1, SLC31A2, S100A8, POLG2, ZNF160, TFAP2C, MYO1B, TNFRSF10B, TUFT1, DHRS2, CD55,
RHOF, EFHD1, RGS13, RASSF2, SGK1, NPIPB3, NOTCH2NLA, SERPINB2, CMAHP, MFAP5, SFRP1, NRCAM, COL15A1, RSAD2, RGS16, KRT17, AREG, FN1, OAS3, RGS5, MVP, DUSP7, ABCG2, FILIP1L, SASH1,
MT1X, IL18, DUSP5, RELB, RRAS2, PMAIP1, ZMAT3, OLFML2A, ACKR3, KLF6, HSPA2, VNN1, MS4A1, CES3, MCL1, THBS2, PRSS23, CHGB, FNDC3B, LITAF, EDN1, GPRC5A, CAV1, SYT1, ELOB,
EDN3, DSG3, RASGRP3, ADCY9, S100A9, CFD, TRIM22, ARMCX3, GTF2H2B, SP100, TGFBR2, ATP8B1, CGA, PERP, ZNF721, ZC3HAV1, MRPL18, ACTG2, RPS27L, H2BC5, RAB9A, TASOR2, TFF3, NOLC1, CA2,
ISG20, AIM2, RRAGC, PLK2, CCN2, PTHLH, CEACAM6, COG7, CARD10, TFPI2, GCH1, ECM1, ZNF512B, TFF1, RBM34, NCOA3, GEM, GUCY2C, DOCK9, DUSP4, FEZ1, PDGFD, ITIH5, ZNF611, IGF1R,
PARP12, HOPX, MYH10, ZNF652, BTG1, RRAD, SP110, INA, BFAR, NBPF10, FBXW12, EIF5, NLRP2, CRYAB, TRIM29, PHLDA1, ELF4, PAPSS2, MTUS1, NT5E, MINK1, PPA1, LPIN1, TAP1, SLC20A1,
EBNA1BP2, SLC2A1, MYC, FSTL3, VAMP8, PIP4K2C, SPTBN1, CAV2, BIRC3, IRF7, EIF2S3, GM2A, BCAR3, CYP27B1, CCR7, INAVA, MT2A, QPRT, RSL1D1, OAS1, PIEZO2, SLC30A1, COL4A1, PLEKHM1, OPHN1,
RIGI, ZYX, HTRA1, SEC62, NFE2L1, CX3CR1, TRIM14, ZNF91, SPAG9, ADAM10, STX3, SNAPC1, LYPD3, S100P, IFIT2, PLXNA1, TP63, TOR4A, GOLGA8H, IRS1, EGR1, TPBG, CA6

Gene list: SERPING1
serpin peptidase inhibitor, clade G (C1 inhibitor), member 1. This gene encodes a highly glycosylated plasma protein involved in the regulation of the complement cascade. Its protein inhibits activated C1r and C1s of the first complement component and thus regulates complement activation. Deficiency of this protein is associated with hereditary angioneurotic oedema (HANE). Alternative splicing results in multiple transcript variants encoding the same isoform. [provided by RefSeq, Jul 2008] (NCBI Entrez Gene Database, 710)
Link: https://ncbi.nlm.nih.gov/gene/710
